Organism: Homo sapiens
Source: Enrichr library LINCS L1000 Chem Pert
Set type: genes differentially expressed after treatment with a drug or compound
Resource: https://clue.io/

Up-regulated or higher (92):
AIRIM ATP2C1 CAPN10 ATN1 CLN8 FDFT1 NOS3 AP2S1 PTPN12 KIF5C AK2 NOSIP NNT APOE HAVCR1 DKK3 CCR9 CAPN1 ARID1A DTNA ENTREP3 NPAS1 COMMD4 PSMA7 COL1A1
PPARG CDX1 CRY2 BIK CASP6 OXA1L RAC2 PROS1 ATAD2 CLEC4A CAPN9 MAP2K5 COL10A1 CETN1 HCFC2 AGRN JPT2 PHKB CNKSR1 IDUA EMC7 CDC14A MTMR2 COL16A1 NALF2
IL22RA1 NPR2 POU5F1P4 AKR1C2 RABL6 MCM3 ATXN2L ATP9A HTR5A GRIK1 HLA-F-AS1 EPHA3 AMDHD2 APEH SMC1A VWA7 CTRB2 AOX1 PKP3 NPHP4 PUF60 MYO10 CRTC3 CCDC85B DNMT3L
CLDN7 SPACA9 PTBP2 ETV2 KCNQ2 AGK PSMD9 DENR ARHGAP19 NFATC3 CEP72 PTK2B HSD17B11 LINC00472 CCL25 CTBP1 CACNG5

Down-regulated or lower (109):
- ABCF1 (ATP binding cassette subfamily F member 1)
- ABHD2 (abhydrolase domain containing 2, acylglycerol lipase)
- ADAM5 (ADAM metallopeptidase domain 5 (pseudogene))
- ADCY1 (adenylate cyclase 1)
- AGFG2 (ArfGAP with FG repeats 2)
- ANXA11 (annexin A11)
- ANXA5 (annexin A5)
- ARF1 (ARF GTPase 1)
- ATG4B (autophagy related 4B cysteine peptidase)
- AURKA (aurora kinase A)
- B4GALT4 (beta-1,4-galactosyltransferase 4)
- BAGE (B melanoma antigen)
- BBLN (bublin coiled coil protein)
- BLTP2 (bridge-like lipid transfer protein family member 2)
- BTC (betacellulin)
- BZW1 (basic leucine zipper and W2 domains 1)
- C14orf93 (chromosome 14 open reading frame 93)
- CA5B (carbonic anhydrase 5B)
- CACNA1I (calcium voltage-gated channel subunit alpha1 I)
- CASP3 (caspase 3)
- CCL18 (C-C motif chemokine ligand 18)
- CCPG1 (cell cycle progression 1)
- CD320 (CD320 molecule)
- CD59 (CD59 molecule (CD59 blood group))
- CD86 (CD86 molecule)
- CEP57 (centrosomal protein 57)
- CFLAR (CASP8 and FADD like apoptosis regulator)
- CNGB3 (cyclic nucleotide gated channel subunit beta 3)
- COASY (Coenzyme A synthase)
- COBLL1 (cordon-bleu WH2 repeat protein like 1)
- COL4A6 (collagen type IV alpha 6 chain)
- COL6A1 (collagen type VI alpha 1 chain)
- COPB2 (coat protein complex I subunit beta 2)
- COPS8 (COP9 signalosome subunit 8)
- CRB1 (crumbs cell polarity complex component 1)
- CSRP2 (cysteine and glycine rich protein 2)
- CYLC1 (cylicin 1)
- CYP21A2 (cytochrome P450 family 21 subfamily A member 2)
- CYP27B1 (cytochrome P450 family 27 subfamily B member 1)
- DDX6 (DEAD-box helicase 6)
- DPF2 (double PHD fingers 2)
- DPP6 (dipeptidyl peptidase like 6)
- DRC4 (dynein regulatory complex subunit 4)
- EED (embryonic ectoderm development)
- EFHC1 (EF-hand domain containing 1)
- EIF2B1 (eukaryotic translation initiation factor 2B subunit alpha)
- ELAVL4 (ELAV like RNA binding protein 4)
- ENPP1 (ectonucleotide pyrophosphatase/phosphodiesterase 1)
- ERP44 (endoplasmic reticulum protein 44)
- ESS2 (ess-2 spliceosome associated protein)
- ETS2 (ETS proto-oncogene 2, transcription factor)
- EVA1B (eva-1 homolog B)
- FAM120A (family with sequence similarity 120 member A)
- FBN1 (fibrillin 1)
- FIRRM (FIGNL1 interacting regulator of recombination and mitosis)
- FLNB (filamin B)
- FOS (Fos proto-oncogene, AP-1 transcription factor subunit)
- FOXA2 (forkhead box A2)
- FTCD (formimidoyltransferase cyclodeaminase)
- GABRE (gamma-aminobutyric acid type A receptor subunit epsilon)
- GABRQ (gamma-aminobutyric acid type A receptor subunit theta)
- GATA3 (GATA binding protein 3)
- GFI1B (growth factor independent 1B transcriptional repressor)
- GFRA2 (GDNF family receptor alpha 2)
- GGTLC2 (gamma-glutamyltransferase light chain 2)
- GNAL (G protein subunit alpha L)
- GPX7 (glutathione peroxidase 7)
- GRAMD4 (GRAM domain containing 4)
- GRIA3 (glutamate ionotropic receptor AMPA type subunit 3)
- GRM2 (glutamate metabotropic receptor 2)
- GYG2 (glycogenin 2)
- HAUS7 (HAUS augmin like complex subunit 7)
- HEXIM1 (HEXIM P-TEFb complex subunit 1)
- HK3 (hexokinase 3)
- HLA-DMA (major histocompatibility complex, class II, DM alpha)
- HMGCS1 (3-hydroxy-3-methylglutaryl-CoA synthase 1)
- HROB (homologous recombination factor with OB-fold)
- HS3ST1 (heparan sulfate-glucosamine 3-sulfotransferase 1)
- HSP90AB1 (heat shock protein 90 alpha family class B member 1)
- ITGA8 (integrin subunit alpha 8)
- ITGB4 (integrin subunit beta 4)
- LDLRAD4 (low density lipoprotein receptor class A domain containing 4)
- LINC01565 (long independently transcribed non-coding RNA 1565)
- LPGAT1 (lysophosphatidylglycerol acyltransferase 1)
- MELK (maternal embryonic leucine zipper kinase)
- NAXD (NAD(P)HX dehydratase)
- NCK2 (NCK adaptor protein 2)
- NIPSNAP2 (nipsnap homolog 2)
- NUP133 (nucleoporin 133)
- OXCT1 (3-oxoacid CoA-transferase 1)
- P4HTM (prolyl 4-hydroxylase, transmembrane)
- PARM1 (prostate androgen-regulated mucin-like protein 1)
- PREPL (prolyl endopeptidase like)
- PSME2 (proteasome activator subunit 2)
- RPL39L (ribosomal protein L39 like)
- RXYLT1 (ribitol xylosyltransferase 1)
- SESN1 (sestrin 1)
- SH3BP5 (SH3 domain binding protein 5)
- SLC37A4 (solute carrier family 37 member 4)
- STAT5B (signal transducer and activator of transcription 5B)
- TBC1D1 (TBC1 domain family member 1)
- TCEA2 (transcription elongation factor A2)
- TMEM242 (transmembrane protein 242)
- TRIM2 (tripartite motif containing 2)
- TXNL4B (thioredoxin like 4B)
- UBE3C (ubiquitin protein ligase E3C)
- ZNF586 (zinc finger protein 586)
- ZNF783 (zinc finger protein 783)
- ZNHIT2 (zinc finger HIT-type containing 2)

Gene list: CPC007 PC3 6H-wortmannin-10.0
